# Bromfenac

Organism: Homo sapiens
Source: Enrichr library Proteomics Drug Atlas 2023
Set type: proteins whose abundance changes after treatment with a compound
Resource: https://www.nature.com/articles/s41587-022-01539-0

Up-regulated or higher (143):
TIMCC, PFDN1, SLC9A1, SOD1, PSAP, PLEKHA6, KHSRP, B4GALT7, GIGYF1, SPTBN5, CROCC2, THSD4, CCNE2, TLE5, PCBP4, LZIC, TCAIM, DERPC, PPIL2, NAP1L1, FUBP1, ZNF354A, PTMS, XPA, UQCRH,
ZNF714, SARDH, CD99, TRMT112, TSTD1, RPLP2, MAFF, PFDN6, DNPH1, NUCB1, AKT1S1, CTNND2, TPM2, SF3B5, TPM3, DBI, MAP3K20, TBC1D14, NUP62, SERINC1, SLC25A21, SSNA1, NTHL1, RIOK3, PDLIM5,
COX5A, LAPTM4A, S100A10, SLC26A2, DCTPP1, TMSB10, B2M, ATP5PF, UNC13D, POLR2M, BIRC5, MIF, CALM2, NDUFV2, TIMP2, PLEKHJ1, FGD1, OTUD3, COQ6, ZNF395, SLC30A9, TMEM64, POLR1D, HSPE1, BAHCC1,
MDM4, ZCRB1, RAD23B, NASP, PPP2R3C, COX6B1, CCDC97, MAGEA6, BOLA3, LMX1B, VSNL1, JPT1, HSPB1, STMN1, CHCHD1, UBE2D3, TMEM39A, UBE2NL, TYRO3, SUFU, MRPL12, SPEG, GREB1, S100A4, DCAF10,
ITGAM, XIRP2, UBQLN2, HYPK, CUEDC2, CDC25B, ZYX, C2CD2L, SPC24, HECA, TIMM8A, NDUFAB1, CENPM, MTERF1, KMT5A, ARFIP1, RASSF7, WDR45, GINS4, PAIP2, CYBA, CLTA, TANK, HPCAL4, TPM4,
COX5B, STMN2, EHF, S100A6, COMMD3, PIP5K1C, TMEM39B, H1-5, PFDN5, RPL14, TEPSIN, UBE2G1, SET, FUNDC1, SLC39A3, XYLB, ZNF428, LRRC45

Down-regulated or lower (145):
- DIXDC1 (DIX domain containing 1)
- ANO8 (anoctamin 8)
- MVB12A (multivesicular body subunit 12A)
- LPIN3 (lipin 3)
- ABHD14A (abhydrolase domain containing 14A)
- KLF4 (KLF transcription factor 4)
- DNAH12 (dynein axonemal heavy chain 12)
- BRD10 (bromodomain containing 10)
- CDK8 (cyclin dependent kinase 8)
- KDELR2 (KDEL endoplasmic reticulum protein retention receptor 2)
- ETV6 (ETS variant transcription factor 6)
- RAB29 (RAB29, member RAS oncogene family)
- KLHL42 (kelch like family member 42)
- BAG1 (BAG cochaperone 1)
- PLGRKT (plasminogen receptor with a C-terminal lysine)
- RHOB (ras homolog family member B)
- KMT2B (lysine methyltransferase 2B)
- CCNYL1 (cyclin Y like 1)
- PRXL2C (peroxiredoxin like 2C)
- TACSTD2 (tumor associated calcium signal transducer 2)
- TK2 (thymidine kinase 2)
- TRMT11 (tRNA methyltransferase 11)
- RNF14 (ring finger protein 14)
- PAQR4 (progestin and adipoQ receptor family member 4)
- FZR1 (fizzy and cell division cycle 20 related 1)
- TIAM2 (TIAM Rac1 associated GEF 2)
- UNC13C (unc-13 homolog C)
- BANF1 (barrier to autointegration nuclear assembly factor 1)
- GDI1 (GDP dissociation inhibitor 1)
- APOBEC3D (apolipoprotein B mRNA editing enzyme catalytic subunit 3D)
- SPATA2 (spermatogenesis associated 2)
- EAPP (E2F associated phosphoprotein)
- ALG5 (ALG5 dolichyl-phosphate beta-glucosyltransferase)
- DIPK2A (divergent protein kinase domain 2A)
- TMEM129 (transmembrane protein 129, E3 ubiquitin ligase)
- OTUD6B (OTU deubiquitinase 6B)
- DUSP4 (dual specificity phosphatase 4)
- ZNF518B (zinc finger protein 518B)
- IAH1 (isoamyl acetate hydrolyzing esterase 1 (putative))
- CPT1A (carnitine palmitoyltransferase 1A)
- RAB38 (RAB38, member RAS oncogene family)
- DHRS11 (dehydrogenase/reductase 11)
- EPHA1 (EPH receptor A1)
- ATP2A1 (ATPase sarcoplasmic/endoplasmic reticulum Ca2+ transporting 1)
- QPCTL (glutaminyl-peptide cyclotransferase like)
- GDE1 (glycerophosphodiester phosphodiesterase 1)
- RUNX3 (RUNX family transcription factor 3)
- SREBF1 (sterol regulatory element binding transcription factor 1)
- ZBTB7A (zinc finger and BTB domain containing 7A)
- AGPAT4 (1-acylglycerol-3-phosphate O-acyltransferase 4)
- WDR19 (WD repeat domain 19)
- TRIM44 (TRIM family member 44)
- CDIPT (CDP-diacylglycerol--inositol 3-phosphatidyltransferase)
- AMMECR1L (AMMECR1 like)
- WASHC2C (WASH complex subunit 2C)
- CELSR3 (cadherin EGF LAG seven-pass G-type receptor 3)
- PLPP3 (phospholipid phosphatase 3)
- DONSON (DNA replication fork stabilization factor DONSON)
- EEF1A1 (eukaryotic translation elongation factor 1 alpha 1)
- SUPT3H (SPT3 homolog, SAGA and STAGA complex component)
- HOXB7 (homeobox B7)
- TPST1 (tyrosylprotein sulfotransferase 1)
- ZNF267 (zinc finger protein 267)
- TXNDC15 (thioredoxin domain containing 15)
- PRR3 (proline rich 3)
- TTC31 (tetratricopeptide repeat domain 31)
- POMGNT1 (protein O-linked mannose N-acetylglucosaminyltransferase 1 (beta 1,2-))
- GXYLT1 (glucoside xylosyltransferase 1)
- STK16 (serine/threonine kinase 16)
- SEPTIN5 (septin 5)
- FHL3 (four and a half LIM domains 3)
- PHACTR2 (phosphatase and actin regulator 2)
- PLIN2 (perilipin 2)
- ICAM5 (intercellular adhesion molecule 5)
- DLG2 (discs large MAGUK scaffold protein 2)
- ABCF1 (ATP binding cassette subfamily F member 1)
- SLC6A6 (solute carrier family 6 member 6)
- NEK4 (NIMA related kinase 4)
- STK40 (serine/threonine kinase 40)
- ADPRH (ADP-ribosylarginine hydrolase)
- FAM76A (family with sequence similarity 76 member A)
- CRBN (cereblon)
- WDR25 (WD repeat domain 25)
- PROS1 (protein S)
- FLNA (filamin A)
- PPP6C (protein phosphatase 6 catalytic subunit)
- CDKN3 (cyclin dependent kinase inhibitor 3)
- N4BP2 (NEDD4 binding protein 2)
- NAA80 (N-alpha-acetyltransferase 80, NatH catalytic subunit)
- DSTN (destrin, actin depolymerizing factor)
- ACTR3B (actin related protein 3B)
- GPN2 (GPN-loop GTPase 2)
- TBC1D31 (TBC1 domain family member 31)
- SH3PXD2A (SH3 and PX domains 2A)
- ENPP5 (ectonucleotide pyrophosphatase/phosphodiesterase family member 5)
- CCNDBP1 (cyclin D1 binding protein 1)
- KIFC3 (kinesin family member C3)
- COX11 (cytochrome c oxidase copper chaperone COX11)
- PLEKHF2 (pleckstrin homology and FYVE domain containing 2)
- HACE1 (HECT domain and ankyrin repeat containing E3 ubiquitin protein ligase 1)
- CYP2U1 (cytochrome P450 family 2 subfamily U member 1)
- ZNF761 (zinc finger protein 761)
- POP5 (POP5 ribonuclease P/MRP subunit)
- PHF1 (PHD finger protein 1)
- NIN (ninein)
- TTN (titin)
- FBXO17 (F-box protein 17)
- SFXN2 (sideroflexin 2)
- ZC3HAV1 (zinc finger CCCH-type containing, antiviral 1)
- MYT1 (myelin transcription factor 1)
- TTLL4 (tubulin tyrosine ligase like 4)
- EEF2KMT (eukaryotic elongation factor 2 lysine methyltransferase)
- RABGAP1L (RAB GTPase activating protein 1 like)
- CES3 (carboxylesterase 3)
- HDAC7 (histone deacetylase 7)
- NAA30 (N-alpha-acetyltransferase 30, NatC catalytic subunit)
- FAM20B (FAM20B glycosaminoglycan xylosylkinase)
- ARHGAP22 (Rho GTPase activating protein 22)
- RAB12 (RAB12, member RAS oncogene family)
- PIP (prolactin induced protein)
- ZNF567 (zinc finger protein 567)
- SLC15A4 (solute carrier family 15 member 4)
- IFNGR1 (interferon gamma receptor 1)
- RNF181 (ring finger protein 181)
- SIRT2 (sirtuin 2)
- PLEC (plectin)
- NPHP1 (nephrocystin 1)
- APBA3 (amyloid beta precursor protein binding family A member 3)
- TUBB4A (tubulin beta 4A class IVa)
- TBC1D22B (TBC1 domain family member 22B)
- COMMD1 (copper metabolism domain containing 1)
- LNX2 (ligand of numb-protein X 2)
- GBA2 (glucosylceramidase beta 2)
- EWSR1 (EWS RNA binding protein 1)
- TMEM120B (transmembrane protein 120B)
- FBXO46 (F-box protein 46)
- GMPR (guanosine monophosphate reductase)
- LYRM4 (LYR motif containing 4)
- PLEK (pleckstrin)
- SESN2 (sestrin 2)
- PPT2 (palmitoyl-protein thioesterase 2)
- TTPAL (alpha tocopherol transfer protein like)
- PDE8A (phosphodiesterase 8A)
- LHPP (phospholysine phosphohistidine inorganic pyrophosphate phosphatase)
- C2CD2 (C2 calcium dependent domain containing 2)
